Organism: Homo sapiens
Source: Harmonizome dataset LINCS L1000 CMAP CRISPR Knockout Consensus Signatures
Set type: gene perturbation
Association: gene-gene associations by differential expression of gene A following perturbation of gene B
Measurement: gene expression by L1000 assay

Increased expression (250):
MAMLD1, LGALS1, COG2, TBX2, TBC1D31, PSMD10, MGP, HBB, HOPX, SMYD3, IGFBP5, KRT19, IFITM1, RNASE6, MEIS1, SELL, MDFIC, FST, RPS5, GALNT3, GNAS, FEZ1, PTGER4, MYBL1, LGALS13,
XIC, CRYL1, WFDC1, MNAT1, AQP3, IGFBP4, CALML5, FOXF1, PBX1, KRT6A, CSGALNACT1, KYNU, RAB4A, ANXA6, SERPINA3, IARS2, SH3YL1, JCHAIN, LTF, TOMM20, CA2, SORD, ITM2C, ATAD2, HNMT,
POSTN, WWTR1, FXYD3, PBK, CCNG1, HAS2, BCAS3, SLC15A2, CAV1, PKIG, CXCR4, FBP1, LAMA4, TFPI, LY6D, MEIS2, FAM120A, ISOC1, NRGN, LMNB1, TCF21, HHEX, SEPHS1, FOXC1, TARBP1,
CDCA4, TOR1AIP1, NDN, DCUN1D4, PITX1, NOTCH3, H1-10, HOMER3, SLC2A4RG, FABP7, SRPX, COLEC12, ID2, CYBA, SELENOT, BMP7, VPS28, FOXF2, SET, DENND1B, DLGAP5, LTBP1, MAN1A2, TBC1D9B, SRP9,
GALC, ARHGDIB, TNFRSF17, AMDHD2, MREG, VAV3, HAT1, NME4, IQGAP2, VAMP7, VWA5A, FAM162A, SRP72, BIN2, TMT1A, TYRP1, PAPSS2, APOBEC3G, CASP7, COMMD10, TPM4, CASP10, CD48, GPR65, S100A7,
CDH6, RHOH, BCL11B, PGF, NTAQ1, PRDX3, TRAF4, PGAM1, HLA-DOB, SLC12A1, IFITM3, CSRP3, QDPR, SELENBP1, NBPF10, CTSK, ITGAE, PDGFRA, COL1A2, IL11RA, TOR3A, SATB2, RBM38, CD74, CLTB,
NELL1, SORL1, ABCG2, AGT, ATXN1, RNF130, ABHD10, GINS1, MAN2A1, DCK, UGT2B28, PIP4K2A, ALDH5A1, CCNE2, RXRA, PPA2, MEN1, PEBP1, MTARC2, UAP1L1, KRT13, SPRR1B, DHTKD1, ADAM28, CLIC3,
CAMK2N1, LPAR6, EXO1, NUCKS1, GPR183, MLPH, ADRA2A, CENPE, SLC35A5, LUM, SDHB, GNPAT, PTPRK, CNOT8, MAT2B, RBMS1, ACSF2, SERPINB2, COPS4, MSRB2, SLC5A6, TAF7, RASSF2, PACSIN3, DPY19L4,
MMADHC, TBCE, NR3C1, H2AZ2, CENPF, GLO1, CDH1, SNCAIP, NCOA4, AMD1, UGDH, CETN2, GM2A, ADD3, ZNF589, SPON1, FCHSD2, TDP1, COL3A1, G3BP1, FERMT2, HNRNPH3, VBP1, CORO1A, PSRC1,
ASCL1, PRR5L, EIF2D, UBE2E3, CCNC, PRR7, IFI27, CEBPA, MTMR11, CXCL12, EEF1D, FBXO21, CELSR1, BTF3, CC2D2B, BCHE, LCP2, COL4A5, ISCU, CENPU, P2RX4, SNAI2, PCCB, LY86, RPL13

Decreased expression (250):
BAMBI, NNMT, SLC38A1, BEX1, CPM, ACSL1, GARS1, MT1X, HSPA1A, IFRD1, PEG10, TOX3, GPNMB, IRS2, DLK1, PDK4, BAG3, CRYAB, SCAND1, DCLK1, THBS4, RTN1, MMP9, ASNS, HSPH1,
COL11A1, GOLGA8A, SYT1, IGFBP6, CHI3L1, ALDH1A1, CXCL13, TUBA4A, GBP2, ZNF91, MT1E, KLF9, MFAP3L, NPTX2, TWIST1, NAV2, ADM, SGCE, CLGN, CHAC1, FOSB, NEU1, GAREM1, PCNA, HMOX1,
MIOS, MT1G, BASP1, EGR1, FKBP5, MEF2C, PRPS2, NUPR1, CDH2, MALT1, ABCC3, TENT5A, NEFM, CFB, ZBTB16, SYNM, MT1HL1, PLK2, IKZF1, NFE2L1, KRT14, NFIB, FOXO1, MFAP5, ZNF160,
IL18, STC2, UFM1, SOD2, CD55, RNPS1, MEG3, DNAJB4, LYVE1, YEATS4, INA, PFKFB3, DUSP1, CXCL8, MET, ARG2, ATP8B1, SLC35A3, MT1H, COG7, ELANE, UCHL1, SAP30, TBC1D15, MIR22HG,
SPAG9, NPIPB3, TXLNA, GADD45A, TBC1D8, HSPA6, SRSF11, MAGEA3, TENM3, LGALS3BP, ACKR1, HAUS2, SLC35E3, WIPI2, PLCB4, KRT15, ZNF12, CCT6A, TUBB2B, PPL, MMP1, WIF1, IGF2R, CCP110, VNN1,
RYBP, TNNI2, CCDC92, PDE2A, CDKN1A, RGS16, LAMA2, TNIP1, CPNE1, RABAC1, COCH, TOB2, DYNC1LI2, SLC19A2, GRN, ADGRG2, ZNF721, ATP2B1, CHGB, DNAJB1, AZGP1, ACADVL, KLF6, ME3, ELF5,
DACH1, RAP1GAP2, TBK1, SUN1, SLC2A3, KHDRBS3, PTN, ARHGEF2, LIMK2, TIPARP, PTBP2, DPYSL2, KLF5, NUP58, VPS13A, NPC1, KRAS, NUP107, COBL, AKAP13, TSPO, VPS4B, PER1, DCX, KIAA0319L,
TPD52L2, CYP27B1, MAOB, CITED2, RGS4, GPX1, CLDN1, TMSB15A, BCAT1, DNAJC2, RTCA, ENTPD4, IDO1, LIMCH1, EZR, RRAGC, ETFB, MYL2, DDX3Y, RTN4, PPP1R15A, MAST2, TUFT1, JMJD1C, KLF7,
POLR1B, CTSA, SPRY2, GDF15, INSL3, MLLT11, BUD31, DDIT3, FRS2, NAV3, ARHGAP29, DSG2, SIK1, ABHD2, RABGGTB, INSR, FBXW12, STMN2, PPM1B, KLHL21, IFNGR1, ICA1, OSBPL1A, H2BC12, SASH1,
TEX10, ILK, UBE2D1, LPIN2, DEPP1, CREBBP, CXCL9, BAZ2A, PLA2G2A, HDAC9, MAP1B, TRIB3, ATF5, SNRPB, FBN2, MME, FNBP1L, TXNL1, NAPA, PPP4C, FADS3, RELN, PRTN3, GLA, SSB

Gene list: NDUFA4
NDUFA4, mitochondrial complex associated. The protein encoded by this gene belongs to the complex I 9kDa subunit family. Mammalian complex I of mitochondrial respiratory chain is composed of 45 different subunits. This protein has NADH dehydrogenase activity and oxidoreductase activity. It transfers electrons from NADH to the respiratory chain. The immediate electron acceptor for the enzyme is believed to be ubiquinone. [provided by RefSeq, Jul 2008] (NCBI Entrez Gene Database, 4697)
Link: https://ncbi.nlm.nih.gov/gene/4697
